# CRTC3

Organism: Homo sapiens
Source: Harmonizome dataset LINCS L1000 CMAP CRISPR Knockout Consensus Signatures
Set type: gene perturbation
Association: gene-gene associations by differential expression of gene A following perturbation of gene B
Measurement: gene expression by L1000 assay

CREB regulated transcription coactivator 3. This gene is a member of the CREB regulated transcription coactivator gene family. This family regulates CREB-dependent gene transcription in a phosphorylation-independent manner and may be selective for cAMP-responsive genes. The protein encoded by this gene may induce mitochondrial biogenesis and attenuate catecholamine signaling in adipose tissue. A translocation event between this gene and Notch coactivator mastermind-like gene 2, which results in a fusion protein, has been reported in mucoepidermoid carcinomas. Alternative splicing results in multiple transcript variants that encode different protein isoforms. [provided by RefSeq, Jul 2012] (NCBI Entrez Gene Database, 64784)

Increased expression (250):
SERPINA1, GNAS, CXADR, ANOS1, HERPUD1, TSPAN13, HOPX, KRT18, SPINK2, SELENOP, TMSB15A, METRN, DNAJA3, CDCA4, MGP, RGS5, GOLGA8A, RBM34, MSX1, MAP7, ADGRF5, LMO2, ABAT, RUFY3, FN1,
LONP2, CD302, SH3BP4, ZNF721, PLK1, PCDH17, LIMCH1, ADIRF, CLU, S100A10, ID2, GOLGA8H, SFTPD, SCD5, ZNF160, KRT19, CKS2, HHEX, RGCC, PNN, NOTCH2NLA, MYO5C, ALDH7A1, RSRP1, PRR11,
GRIA2, PEG3, CP, BRD2, PTK2, ZBTB20, RXYLT1, MBOAT7, AQP1, SPARCL1, SFTPB, PCNA, PCLAF, MSLN, PAN2, CBX1, TCTA, PDGFC, PMP22, NBPF10, CD14, KIF5B, TCF4, FABP7, ACKR3,
DHRS2, TFPI, MPZL2, IFI44L, SFTPC, MT1E, ZNF83, LSM5, NKX2-2, NPY1R, TXN, LRRFIP1, TSPAN5, TENT5A, NPIPB3, SHTN1, C2CD5, AQP4, HMGB3, FAM169A, BEX1, PROM1, POLG2, DIO2, CSAD,
JPT2, DDX5, PHACTR2, MT1F, KRT7, BMP4, MTCL2, BCL6, HAUS2, DIO1, TMT1A, IFIT1, TBCA, PDE8B, MECOM, HSP90B1, EPCAM, MT2A, NAA15, PLOD2, IMPA2, PURA, TMBIM4, ANXA5, SETD5,
STXBP2, MAF, KHDRBS3, PMS1, FBXW12, UBE2S, IFI27, PODXL, ENPP1, PTPRN2, REEP1, HMGN1, CD99, GPM6A, ZWILCH, EFNA1, ANGPT2, PBX1, FKBP11, OPHN1, HNRNPR, PDIA3, HELLS, TSEN34, IL13RA2,
MAP3K7CL, DKFZP586I1420, LMO3, SLC29A1, SPARC, MT1H, ARL6IP1, PNISR, TOMM20, CASP2, CNR1, KLHL23, NKX2-1, CFAP20, RPL35A, PLAAT3, POSTN, APOLD1, BFAR, HEY1, RBL2, SCD, EIF1AY, TSHR, PRDX2,
SCRG1, XRCC2, PKD1P1, SYT17, UBXN7, CCNL2, EDN3, PTPRE, ERG, BAALC, PCSK5, SRSF1, DIP2A, SOX11, HNRNPK, GNG10, ABCA3, YWHAE, TLR2, HMGN3, PLSCR4, DRC9, ADGRL3, SERPIND1, METTL5,
SFPQ, APOA1, IL17RB, NKTR, SEMA6A, GSTA4, RAMP1, PTPRD, CHKA, USP13, STX2, FASN, IRF8, NDUFB6, HSPA5, TCIM, RHOA, PRPSAP1, TNS3, APOC1, ZNF611, THOC2, SYCP2, KPNA2, TRMT112,
FRZB, REV3L, ATP8B1, DCPH1, LPCAT1, RASSF2, EIF4B, MAN2A1, ANXA6, C4BPA, SCAMP1, TBL1X, NPIPA1, MTA1, PAX6, KIF14, ST6GAL1, CFI, MTM1, SLC1A3, CRIP1, FOXE1, MSN, SNRPB, JMJD1C

Decreased expression (249):
LCN2, NIBAN1, RRS1, CHAC1, CXCL12, PDZK1IP1, SRC, CYP1B1, TUBB2A, CCL20, GALC, KRT15, CRISP3, MME, S100A9, ATP6V1D, FBLN1, KLK11, FHOD3, S100A8, KLK10, SRPX, DEPTOR, HTRA1, BIRC3,
CARMIL1, AOC1, AKR1B10, TSPAN8, FAM171A1, ROBO1, TCN1, IKBKE, MAL, OLFM4, IL7R, NQO1, PPP1R3C, RCAN1, ATF3, ADD3, G0S2, GCNT3, ACP3, IPO13, PI3, CALB1, SFRP1, PRKAR2B, FXYD2,
CEMIP, IFRD1, CRCT1, HMGCS1, CXCL1, BAMBI, GAS1, IGLL1, TST, SOCS2, RRAGD, SUPV3L1, ALOX5, DCN, GPX2, CST7, TMEM158, SHOX2, COL6A3, FHIT, HPGD, P2RX5, MDK, CXCL5, PYCARD,
MEIS2, PCOLCE2, CNN1, FGFBP1, SARS1, DDIT4, LCK, TSPO, NAV3, TUBA4A, AKR1B1, SNCA, PIM1, SERPINB2, PFKM, ACTG2, IL2RG, KLK8, UPP1, NEO1, TMC5, BTG1, FGFR1, SMG7, CCL5,
TRIB2, ITK, ALDH1A3, SSBP2, ATP10B, CALML3, EGR3, TIMM9, CD9, INA, TRIM29, POPDC3, TOX3, HBD, LPIN1, CTSD, LPAR6, DPYD, THBS1, CXCL8, GOT1, RNF144A, DEFB1, LTB, ALDOB,
STEAP1, CASP1, CYB5R1, ANK2, GULP1, RTCA, BCL2A1, GARS1, MUC13, FCGR2B, LGALS4, ELF3, VTCN1, ARG1, CLTB, WASHC4, P3H2, GEM, KRT81, PEG10, SH3TC1, SRD5A1, PHACTR1, CRYBG1, LMOD1,
PPP3CB, HMGCS2, PCSK1N, TM7SF2, KLK6, DCT, RTN2, SVIL, HOXB6, CAB39, C14orf132, GMPR, SERPINB5, IL15RA, COA3, EPS8L1, CD38, EIF5, ADARB1, TARP, CLGN, CCND3, ZIC1, XIC, HDAC9,
PLBD1, JUNB, PIR, CLIP2, PTGER4, MSMB, PDGFRL, HSPA2, DPEP1, SNAI2, CAMK2N1, APOBEC3B, S100A7, GPNMB, SLAMF7, DLD, FABP6, GPR137B, ETHE1, KIFAP3, PFKFB3, DLK1, HTR2B, LGMN, REG1A,
NOP16, VPS45, MYB, SMTN, CEACAM1, MMP8, MIA, RGS20, SRPK2, GLS, UGP2, GBA1LP, POU2AF1, SPART, YARS1, TSPYL5, VASP, AKT3, TYR, GATM, TFF1, MMP7, LAD1, MINPP1, CEP15,
SGCE, STK38, SLC7A8, SLC7A1, COL15A1, STAT4, TGM1, CAPN1, HPSE, ASNS, GYPC, KLK7, KYNU, PLXNB2, ISG20, APH1A, TPM2, TCEAL9, RNF167, CRNN, TWIST1, CD48, HOXB7, BICC1

Link: https://ncbi.nlm.nih.gov/gene/64784
